Organism: Homo sapiens
Source: Enrichr library LINCS L1000 Chem Pert
Set type: genes differentially expressed after treatment with a drug or compound
Resource: https://clue.io/

Up-regulated or higher (85):
KIF15, ACAA2, CNOT3, UTP25, PARD3, HSP90B1, NR2E3, FNBP1, BSPRY, ARID4A, ZNF586, NRP2, PHGDH, NREP, ACSL1, PLS1, AMT, ABHD5, AGRN, CEP104, AMOT, KAT8, TNPO2, GAPDH, CDHR1,
PTPRC, CCDC144A, GRM4, RITA1, FAM135A, CLEC16A, NPHS2, RAB11B, NRG1, DECR2, PVR, TOX4, CAT, PKIG, GRK6, CRTAP, IFI44L, CNOT8, KDM4B, FRMPD1, TESK1, FOXC2, DICER1, AGER, FBXO42,
ERG, MELK, IGHM, KCNMA1, DPF2, ALDH1L1, KRT31, IL16, GBP2, IL22RA1, ERLIN1, AURKA, DLEC1, ZC3H7B, PPCDC, CORO1A, NPM3, DSG2, AGPAT5, NPY, PLEKHH3, DEXI, NFIB, POLG2, NPM1,
HSPH1, IFT81, AASS, PRPF40A, NPHS1, HHLA1, NR0B1, KIF18A, AMZ2, NR0B2

Down-regulated or lower (50):
- ADK (adenosine kinase)
- ADRB3 (adrenoceptor beta 3)
- ALDH4A1 (aldehyde dehydrogenase 4 family member A1)
- ALOX5AP (arachidonate 5-lipoxygenase activating protein)
- AMDHD2 (amidohydrolase domain containing 2)
- ANO1 (anoctamin 1)
- AOX1 (aldehyde oxidase 1)
- AP3S2 (adaptor related protein complex 3 subunit sigma 2)
- APPBP2 (amyloid beta precursor protein binding protein 2)
- ATP5F1D (ATP synthase F1 subunit delta)
- ATP9A (ATPase phospholipid transporting 9A)
- BAG4 (BAG cochaperone 4)
- BBIP1 (BBSome interacting protein 1)
- CANX (calnexin)
- CAPNS1 (calpain small subunit 1)
- CARMIL1 (capping protein regulator and myosin 1 linker 1)
- CDC25B (cell division cycle 25B)
- CDC42BPA (CDC42 binding protein kinase alpha)
- CLCA2 (chloride channel accessory 2)
- CLN3 (CLN3 lysosomal/endosomal transmembrane protein, battenin)
- CTNND1 (catenin delta 1)
- CTTN (cortactin)
- CUL5 (cullin 5)
- CXCR4 (C-X-C motif chemokine receptor 4)
- DAG1 (dystroglycan 1)
- DFFB (DNA fragmentation factor subunit beta)
- DYRK1A (dual specificity tyrosine phosphorylation regulated kinase 1A)
- ERC2-IT1 (ERC2 intronic transcript 1)
- FGA (fibrinogen alpha chain)
- FOXF1 (forkhead box F1)
- GP2 (glycoprotein 2)
- HDAC6 (histone deacetylase 6)
- HMOX1 (heme oxygenase 1)
- HPCAL4 (hippocalcin like 4)
- IPO7 (importin 7)
- MAP2K7 (mitogen-activated protein kinase kinase 7)
- MAPKBP1 (mitogen-activated protein kinase binding protein 1)
- MAPRE2 (microtubule associated protein RP/EB family member 2)
- MISP (mitotic spindle positioning)
- MMP1 (matrix metallopeptidase 1)
- MYDGF (myeloid derived growth factor)
- OR2W1 (olfactory receptor family 2 subfamily W member 1)
- OXCT1 (3-oxoacid CoA-transferase 1)
- POP4 (POP4 ribonuclease P/MRP subunit)
- PTPRA (protein tyrosine phosphatase receptor type A)
- RAB3GAP2 (RAB3 GTPase activating non-catalytic protein subunit 2)
- SLC22A17 (solute carrier family 22 member 17)
- VIPAS39 (VPS33B interacting protein, apical-basolateral polarity regulator, spe-39 homolog)
- ZSCAN12 (zinc finger and SCAN domain containing 12)
- ZSCAN16 (zinc finger and SCAN domain containing 16)

Gene set: CPC017 A375 6H-geldanamycin-10.0
